# CPC018 MCF7 6H-u-0126-10.0

Organism: Homo sapiens
Source: Enrichr library LINCS L1000 Chem Pert
Set type: genes differentially expressed after treatment with a drug or compound
Resource: https://clue.io/

Up-regulated or higher (59):
- DYNC1LI2 (dynein cytoplasmic 1 light intermediate chain 2)
- DTL (denticleless E3 ubiquitin protein ligase adapter)
- ARHGEF16 (Rho guanine nucleotide exchange factor 16)
- COMMD8 (COMM domain containing 8)
- AMDHD2 (amidohydrolase domain containing 2)
- KHDRBS3 (KH RNA binding domain containing, signal transduction associated 3)
- NFIB (nuclear factor I B)
- IGFALS (insulin like growth factor binding protein acid labile subunit)
- AASS (aminoadipate-semialdehyde synthase)
- ZNF329 (zinc finger protein 329)
- HNRNPD (heterogeneous nuclear ribonucleoprotein D)
- NR0B1 (nuclear receptor subfamily 0 group B member 1)
- ZNF407 (zinc finger protein 407)
- GABBR2 (gamma-aminobutyric acid type B receptor subunit 2)
- IGF2R (insulin like growth factor 2 receptor)
- WASHC3 (WASH complex subunit 3)
- NR0B2 (nuclear receptor subfamily 0 group B member 2)
- AGO2 (argonaute RISC catalytic component 2)
- ADH5 (alcohol dehydrogenase 5 (class III), chi polypeptide)
- ADRA1A (adrenoceptor alpha 1A)
- MSX1 (msh homeobox 1)
- HECA (HECA ribonucleoprotein granule regulator)
- TMEM258 (transmembrane protein 258)
- AOAH (acyloxyacyl hydrolase)
- CLCNKB (chloride voltage-gated channel Kb)
- IL16 (interleukin 16)
- HLA-DOA (major histocompatibility complex, class II, DO alpha)
- SMYD3 (SET and MYND domain containing 3)
- ANK2 (ankyrin 2)
- HBS1L (HBS1 like translational GTPase)
- LIMCH1 (LIM and calponin homology domains 1)
- ZKSCAN4 (zinc finger with KRAB and SCAN domains 4)
- CASKIN2 (CASK interacting protein 2)
- DCUN1D4 (defective in cullin neddylation 1 domain containing 4)
- HEMK1 (HemK methyltransferase 1, mitochondrial release factors N(5)-glutamine)
- NEU2 (neuraminidase 2)
- NPHP4 (nephrocystin 4)
- VCAM1 (vascular cell adhesion molecule 1)
- IL6ST (interleukin 6 cytokine family signal transducer)
- DHX38 (DEAH-box helicase 38)
- FSD1 (fibronectin type III and SPRY domain containing 1)
- C2orf68 (chromosome 2 open reading frame 68)
- CPNE6 (copine 6)
- PTK2B (protein tyrosine kinase 2 beta)
- IFNA2 (interferon alpha 2)
- ALOX5AP (arachidonate 5-lipoxygenase activating protein)
- ELF5 (E74 like ETS transcription factor 5)
- CPNE3 (copine 3)
- ALDH18A1 (aldehyde dehydrogenase 18 family member A1)
- GATA2 (GATA binding protein 2)
- CDK13 (cyclin dependent kinase 13)
- ERG (ETS transcription factor ERG)
- HIF1A (hypoxia inducible factor 1 subunit alpha)
- SYNE2 (spectrin repeat containing nuclear envelope protein 2)
- DBT (dihydrolipoamide branched chain transacylase E2)
- APOE (apolipoprotein E)
- CEP104 (centrosomal protein 104)
- MAU2 (MAU2 sister chromatid cohesion factor)
- APBA1 (amyloid beta precursor protein binding family A member 1)

Down-regulated or lower (40):
LPGAT1, TMEM230, APMAP, CCDC33, CCDC40, L1TD1, HNRNPDL, ADRB3, NOP14-AS1, QTGAL, AMACR, ZNF821, ACSBG1, ETS1, HMOX1, SH3BP5, CBLB, FBXO21, EIF6, DICER1, ZNF862, ZNF83, RRP1B, PREPL, CARMIL1,
POP4, HLA-DRA, CCL18, NR4A2, L1CAM, CDC14B, APEH, ENPP1, FAM149B1, CASP10, FAM153A, BEX4, BHLHE40, MNAT1, AP1M2
